# CPC005 VCAP 24H-indirubin-10.0

Organism: Homo sapiens
Source: Enrichr library LINCS L1000 Chem Pert
Set type: genes differentially expressed after treatment with a drug or compound
Resource: https://clue.io/

Up-regulated or higher (15):
- ADGRE3 (adhesion G protein-coupled receptor E3)
- AKT1 (AKT serine/threonine kinase 1)
- CDKN2D (cyclin dependent kinase inhibitor 2D)
- CEP97 (centrosomal protein 97)
- EIF4E (eukaryotic translation initiation factor 4E)
- FKBP1A (FKBP prolyl isomerase 1A)
- GLP1R (glucagon like peptide 1 receptor)
- HACD3 (3-hydroxyacyl-CoA dehydratase 3)
- HEMK1 (HemK methyltransferase 1, mitochondrial release factors N(5)-glutamine)
- KANSL1L (KAT8 regulatory NSL complex subunit 1 like)
- MMP2 (matrix metallopeptidase 2)
- NOP14-AS1 (NOP14 antisense RNA 1)
- NRF1 (nuclear respiratory factor 1)
- OXSM (3-oxoacyl-ACP synthase, mitochondrial)
- PTK2B (protein tyrosine kinase 2 beta)

Down-regulated or lower (10):
ITIH4, STAMBP, BEX4, ARHGAP25, TMEM106C, CLCNKB, NABP2, CACNB1, L1CAM, ANXA11
